Gene list: Rat hippocampus CA3 18 months vs 28 months GSE21681 aging:356
Species: Rattus norvegicus
Database: Enrichr library Aging Perturbations from GEO
Study: GSE21681
Set type: genes differentially expressed between older and younger samples
Resource: http://www.ncbi.nlm.nih.gov/geo/

Up-regulated or higher (377):
Rps18, Ctsd, Rnaset2, Shank3, Mlf2, Itpka, Chn1, Rab3a, Gps1, Astn1, Syn1, Xbp1, Ftl1, Cd74, Ptms, Brsk1, Ndufs2, Camkk1, Mif, Adgrg1, Rundc3a, Neurod6, Fkbp8, Hibadh, Mprip,
Cox6a1, Apbb1, Psap, Rps11, Got1, Actb, Ly6e, Nts, Praf2, Rpl10a, Cx3cl1, Rpl26, Cope, Tm2d3, Ndufb10, Hcfc1r1, Tubb4a, Arel1, Sec61b, Tecr, Ap2m1, Tst, Rps17, Scn3b, Pcsk1n,
Bbln, Ak5, Rbfox3, Nsmf, Rps10, Uqcr11, Ctsb, Anxa6, Zcchc12, Sphkap, Nnat, Eif1, Fxyd1, Crip2, Cpne7, Clptm1l, Gas7, Syp, Kifbp, Ilk, LOC100363838, Tacc1, Sfxn5, Abcd3, Rnd2,
Uqcc2, Gpi, Aco2, Cck, Map1a, Slc7a14, Prkcg, Ip6k1, Camta2, Hnrnpl, Ndufv1, Gng3, Bltp2, Tsc2, Pea15, Dapk3, Coro2b, Apoe, Atp6v1f, Phpt1, Adcy2, Pdap1, Gabarap, Ube2m, Ppt1,
Ntsr2, Srp14, Rpl31, Wipf3, Selenow, Csnk2b, Mien1, Clu, Tmem176b, Slc22a17, Basp1, Ppp1ca, Gabrg2, Mrpl54, Fuca1, Iqsec3, Nucb1, Capns1, C1qtnf4, Ifi27, Maged1, Cracdl, Rnasek, Cdc37, Eef1a2,
Icam5, Pink1, Arhgef25, Mpped1, LOC678880, Cisd1, Qars1, Arpc4, Stip1, Eif3f, Ttc7b, Rps5, Cnih2, Bmerb1, Atp9a, Slc17a7, Inf2, Gstm7, Coro1a, Rpl28, Ypel3, Cdo1, Ndufb9, Gpx1, Clstn1,
Ddt, Rps15, Ddit4, Rps12, LOC679885, Dnm1, Fmnl1, Chi3l1, Pebp1, Ube2q1, Erp29, Tnpo2, Lcmt1, Camkv, Prkar1b, Tspyl2, Ptprn, Stx1b, Nrgn, Mmp17, Nell2, Rbbp4, Eid1, HBA1, Uqcr10,
Ppfia3, Rpl37a-ps12, Dtx3, Hras, Uba1, Bsg, Herc2, Kifc2, Dcaf11, Psmb7, Ubl5, Ddx39b, Park7, Tomm7, Myl12b, Agt, Spon1, Rack1, Ckb, Retreg2, Ddn, Aplp1, Abhd17a, Tspan13, Rpl27,
Tmem50b, Pygb, Sult4a1, Bcan, Rplp0, Anapc5, Cox5b, Rpl18a, Cox8a, Limd2, Ociad1, Hpcal4, Maob, Cyp46a1, Pitpnm1, L1cam, Trappc2l, Syt5, Efnb3, Fis1, Stmn4, Plppr2, RT1-Ba, Agap2, Ap2s1,
Uchl1, Snn, Dbndd2, Mea1, Calb1, Ckap5, Atp1b2, Rpl12, Atp6v0c, Itih3, Dync1h1, LOC100360491, Pkm, Adra1d, Git1, Hspa4, Ppp2r1a, Rpl41, Dgkz, Uba52, Timm13, Npc2, Uqcrc1, Sptan1, Selenom,
Gda, Sptbn2, Syngr3, Rab11b, Prpf8, Wfs1, Fau, Atp5f1c, Map1lc3a, Rprml, Ly6h, Rnf208, Gfap, Pde2a, Mrps18a, Gripap1, Rasal1, Calr, Ywhab, Ckmt1, Cbx6, Prmt1, Adgrb2, Taf10, Rpl6,
Phyhip, Ptov1, Napa, Hpca, Camk2b, Resp18, Rgs10, Ndufs5, Rpl29, Atp5f1d, Cpne6, Mboat7, Scn1b, Prxl2a, Sdc4, Eif6, RT1-Da, Lrp1, Vps28, Dctn1, Gprin1, Tomm40, Septin5, Rps28, Ctxn1,
Gnb2, Phactr1, Mt3, Bsn, Disp2, Fcer1g, Rpl35, Mt2, Npdc1, Reep2, Guk1, Bex1, Trir, Igsf8, Hspbp1, Pgbd5, Jph3, Mink1, Pou3f1, Ube2ql1, Cops8, Nsg2, Prkce, Lrrn2, Ppp1r9b,
Eno1, Hsp90b1, Thy1, Gapdh, Pip5k1c, Bap1, Ndufs7, Edf1, Rps27, Prelid1, Atp1a3, Mapk8ip1, Rpl37, Chchd10, Atp13a2, C1qa, Sh3bgrl3, Atp5f1e, Dynll1, Ipo13, Fus, Ctsf, Rpl38, Scg2, Ywhae,
Gpx4, Tuba4a, Baalc, Rps15a, Caly, P4htm, Cops9, Ap2b1, Trim28, Snapc2, Cox6b1, Naxe, Mmd2, Atrnl1, Sez6, Vapb, Retsat, Asns, Grina, Mtch1, Tmsb4x, Grcc10, Rabac1, Sirt2, Rps29,
Cfl1, Ncdn

Down-regulated or lower (223):
Mcts1, Sdcbp, Canx, Ppp2cb, Stmn1, Tubb2a, Sar1a, Pgk1, mt-Nd3, Ppp2r2b, Selenot, Chgb, Cfap20dc, Ccng1, Polr2g, Rnf146, Tspan3, Actr2, Prss23, Cox6c, Srp19, Saraf, Hsp90aa1, Dgcr2, Pfn2,
Lats2, Acsl4, Cnbp, Nap1l5, Nap1l2, Ppp1cb, Nptn, Pgam1, Plcb1, Sypl1, Rcn2, Calm2, Eno2, Lamp5, Cpe, Hspa8, Psat1, Dynlt3, Selenof, Slc25a4, Gpm6a, Rps25, Gabra5, Enpp4, Plp1,
Lum, Tmx3, Mtmr6, Uqcrc2, Vapa, Ptprn2, Ppp3cb, Tmem41b, Plcl1, Slc24a2, Snap91, Rps23, Sec23a, Stmn2, Mog, mt-Cytb, Scoc, Cert1, Nefl, Peg3, Pja1, Mdh1, Calm1, Ghitm, Mobp,
Zfp330, Tppp, Ids, Capn7, Atp1a2, Pdhb, Uba3, Sumo2, Tusc3, Atp5f1a, Fgf13, Gbe1, Gprasp1, LOC100912222, Gpm6b, Dld, Ube2v2, Nme1, Cox7c, Klhl2, mt-Nd1, Tspan7, Cct4, ZH16, Ndrg2,
Hprt1, Snx3, Oxct1, Pcdh20, Prnp, Ndufs6, Tspan2, Morf4l1, Cox7a2l, Rtn1, Gdi1, Ywhag, Actg1, LOC363306, Dstn, Rpl30, Dnaja2, Rnf14, Zfand6, Usp14, Atp6v1e1, Eps15, Golga7, Lrrc58, Ubb,
Snrpc, Lmbrd1, Uqcrh, C5h1orf216, Arxes1, Thumpd1, Selenop, C18h18orf32, Arhgdig, Emc2, Bad, Ctbp1, Slc25a5, Ppia, Bnip3, Ptn, Eef1a1, Foxg1, Vsnl1, Nckap1, Dmxl2, Hmgn1, Serinc1, Atp6v1b2, Tmco1,
Hnrnpk, Rtn3, Rbm3, Mrfap1, Cbx3, Spcs3, Ndufc2, Tspyl1, Enpp2, Ptges3, Atp5mk, Rpl32, Zwint, Sgk1, Map2k1, Hspa5, Ywhaq, Msantd4, Lpar1, Rab28, Sec11c, Cldn11, Rnf13, Chmp5, Atp6ap2,
Zcchc18, LOC503175, Cyfip1, Serinc3, mt-Co2, Atp6v1d, Ptp4a1, Atp5mc3, Pgrmc1, Luzp2, Evi2a, Snap25, mt-Co1, Tmx4, Map2, Rps3a, Akr1a1, Tmcc2, Rpl8l1, Elmod1, Hmgn3, Ubr3, Gpr37, Rps6, Tmem178a,
Tuba1c, Pgm2l1, Itfg1, Ndufb3, Ldhb, Psmc5, Cycs, Casd1, mt-Nd2, Cd164, Nefm, Synj1, Chst1, Msmo1, Tpt1, Ttr, Zfand5, Ndfip1, Arln, C17h6orf62-ps1, Ndrg4, Dgkb, Nptx1
